Organism: Homo sapiens
Source: CM4AI KOLF21J CRISPRi Gene Perturbation Atlas, Harmonizome

Up-regulated genes (322):
CXCL14, ZPBP, TMEM61, RGPD4, PTPRN, SOX10, OVCH1, IRX1, ACE2, KBTBD12, CPED1, RAB9B, LRRN2, ZNF232, BTK, PRR22, SLC14A2, SNX12, IKZF3, INSYN1, GOLGA8N, SPATA31F3, PLAT, PSD2, KCNJ10,
ETV2, NPIPB2, NT5DC4, BMP1, PSMB10, TWNK, FPGS, NACA2, BET1L, C6orf58, CLVS2, CUBN, EDDM3A, GALR3, GALNT15, C11orf42, TRIM52, GLYCTK, PCDHA6, SEMA5A, OLAH, SOST, NLRP13, MAP3K19, SPATA31H1,
TOR1AIP2, CAPN14, AMER2, SLC31A2, C6orf118, MIEF2, BAAT, YPEL4, ADGRG3, GRIA2, XAB2, C2orf92, TCHH, CFAP100, RAET1E, EID3, ZIC4, FREM3, SLC2A2, ADAM15, CISH, ZNF576, RRP8, ABCA13, C1orf116,
HNRNPU, C10orf95, SPAG6, TUBD1, FAM43B, CTSF, UBE2Q1, ARMCX4, ZNF703, ACHE, LRRC4, TGFB3, CFAP57, ARMC6, SLC46A3, SCT, SLC17A6, SPACDR, ADAM19, AMIGO1, HAPLN1, ZNF488, MYOM3, PLB1, GPR85,
GNG5B, H4C12, GKAP1, ERICH5, HSCB, LSAMP, BTG2, ATP6V0E1, SGF29, TMEM79, TCP1, ELMOD1, FAM163A, KASH5, CLIC5, HYKK, HSBP1L1, KLF4, SLCO1C1, PCDHGC3, COL9A2, COL16A1, PLCE1, GMNC, CD82,
GSC, CELA3B, NUTM2D, TMEM154, GATD3, MYCT1, CCDC22, RPS16, PCDHGB2, SH3TC1, EIF4E, STAB1, ARSI, SLC24A5, BEST4, FCER1G, PRSS50, CLDN22, LSM11, TRIM17, CIB3, PI15, COX16, DHX35, LCP1,
NPIPB7, ZBTB22, PCDHAC1, OAS1, UAP1L1, GOLGA6L10, CFAP54, PDE6G, H3C13, ADSL, BTNL8, OR1F1, F7, C1orf146, FZD9, LIF, NPIPA6, LAMTOR1, ZBTB47, DHODH, TNFRSF25, SLC5A1, AZU1, GAL3ST2, C7,
PROB1, ABTB1, CYP2C19, ANXA8, ACTR5, DZIP3, ABCA10, CREBRF, SYNE3, C20orf203, ADAM33, PLA2G10, OR1B1, OR14A16, HPD, EMILIN1, PDZD9, TBX5, FAXDC2, FUT3, XKR3, C4orf51, CCDC170, JADE2, DRC1,
ART1, SLC16A3, SOSTDC1, GBP2, WFDC13, GON7, CLDN5, DEGS2, HTATIP2, CWF19L2, TMIE, MAPKAPK2, GJD2, BTBD19, SERINC4, MVD, RTP5, BRINP2, INHA, CPA2, GRK7, SV2C, KLHL35, GPR26, SPHK1,
PTPN23, LCN2, FMO4, CA5A, TOMM20L, CER1, RBP5, DNAJB7, RSPH10B2, KLHL6, VAMP5, SIRT6, AGBL4, RNF34, CST6, GFRA3, ACRV1, HSPA12B, NRG4, TMEM81, KLHL1, ERN2, NAALADL1, DDX47, FBLN7,
LRRC25, THRSP, PELI1, NLRP14, SLC44A2, GJD3, CHP2, ADAMTS9, TMEM156, SLC6A3, ADGRD1, ST7L, PLEKHN1, OST4, PAPOLA, SAMD14, PPP1R3C, C21orf91, GRIA1, MTHFD2, WFDC3, ZNF784, DHRS4, GSTT2, POLDIP3,
TMEM179, RDH16, SEZ6, KCNK13, IL21R, IL1R1, QRICH2, ELMOD2, ULBP3, LILRA6, POLE2, GNB4, TMEM31, ITGA4, CYP2C18, DGCR6, LYG2, PRRT1, ERFE, LINGO3, APBB1IP, LMX1B, CELA2A, TRIM27, SETSIP,
TAS2R13, MFNG, PGM5, RASAL3, CES3, KLK4, EVPLL, RPS6KB1, EXOC7, TNS1, EDA2R, KLK15, PTP4A2, ROBO4, TRIM73, FSD2, KLHL33, DLEC1, GSDMB, TMEM215, SVEP1, LCLAT1

Silenced gene: POLR2K
